Organism: Homo sapiens
Source: Enrichr library LINCS L1000 Chem Pert
Set type: genes differentially expressed after treatment with a drug or compound
Resource: https://clue.io/

Up-regulated or higher (110):
ALG6, BHLHE40, ERBB3, AKAP13, PPP1R14B, HEMK1, PGAM1, ALG12, PRPF40A, ERAP1, ABI2, CHRNA4, KCNK5, SNX27, ZNRF4, CPSF4, PIK3C3, ZNF395, CCDC91, PRPF18, DICER1, PTMA, SFRP1, KLHL20, ADAM28,
GCLC, ZNF83, PREPL, NPRL3, TANK, PIGB, CAD, P2RY2, CAB39, TBC1D13, INF2, ITGA4, TM9SF1, ACAA2, DNMT3A, ABCE1, ULK2, PPP2R5D, COPS8, PRKCI, TJAP1, NRXN2, IER3IP1, CYP2E1, MYO1F,
KNL1, IDH1, KDM4A, AHCYL2, LMO4, GRIN1, PYCR3, DNAJB4, ZNF821, FOXM1, ENTREP3, ITIH4, CHM, TAF6, INTS9, NPHS1, HYAL4, MPP3, BTBD7, CCR9, GPR137, HTR5A, NMT1, MYC, BICD2,
H2BC8, AOX1, DNASE1L3, ITPR1, PKIG, PRDX2, LEPR, MTCL1, NAV2, DYRK2, CEP85, CES2, CCDC30, KRT31, KRAS, IFT122, ALPK1, JMJD7, SRCAP, FBXO9, CDHR1, RPS6KB1, ITIH3, ADSL, AIF1,
ASB4, ERLIN1, DBP, PPP6R1, TNFRSF11B, KIAA0894, KIAA0509, GRIK1, BCLAF1, IL6ST

Down-regulated or lower (60):
- ABCB6 (ATP binding cassette subfamily B member 6 (LAN blood group))
- ABCC3 (ATP binding cassette subfamily C member 3)
- ADGRB3 (adhesion G protein-coupled receptor B3)
- ADRA1A (adrenoceptor alpha 1A)
- ADRB3 (adrenoceptor beta 3)
- AKR1C1 (aldo-keto reductase family 1 member C1)
- AMZ2 (archaelysin family metallopeptidase 2)
- ANK1 (ankyrin 1)
- ARHGAP35 (Rho GTPase activating protein 35)
- ARMCX6 (armadillo repeat containing X-linked 6)
- ATG12 (autophagy related 12)
- ATXN7L1 (ataxin 7 like 1)
- BCR (BCR activator of RhoGEF and GTPase)
- BMP3 (bone morphogenetic protein 3)
- BTC (betacellulin)
- CADM3 (cell adhesion molecule 3)
- CAPRIN2 (caprin family member 2)
- CCND3 (cyclin D3)
- CD24 (CD24 molecule)
- CDCA4 (cell division cycle associated 4)
- CDS2 (CDP-diacylglycerol synthase 2)
- CIAO3 (cytosolic iron-sulfur assembly component 3)
- COPB2 (coat protein complex I subunit beta 2)
- DDX17 (DEAD-box helicase 17)
- DHRS2 (dehydrogenase/reductase 2)
- DLK2 (delta like non-canonical Notch ligand 2)
- DNAJC4 (DnaJ heat shock protein family (Hsp40) member C4)
- DPYD (dihydropyrimidine dehydrogenase)
- ESS2 (ess-2 spliceosome associated protein)
- ETV6 (ETS variant transcription factor 6)
- FAM120A (family with sequence similarity 120 member A)
- FGA (fibrinogen alpha chain)
- G3BP1 (G3BP stress granule assembly factor 1)
- GABRA4 (gamma-aminobutyric acid type A receptor subunit alpha4)
- GALR3 (galanin receptor 3)
- GFPT1 (glutamine--fructose-6-phosphate transaminase 1)
- GNA15 (G protein subunit alpha 15)
- GPRASP3 (G protein-coupled receptor associated sorting protein family member 3)
- GREM2 (gremlin 2, DAN family BMP antagonist)
- HCG4B (HLA complex group 4B)
- HHEX (hematopoietically expressed homeobox)
- HPRT1 (hypoxanthine phosphoribosyltransferase 1)
- HTRA1 (HtrA serine peptidase 1)
- ITGB3 (integrin subunit beta 3)
- LOXL1 (lysyl oxidase like 1)
- LPGAT1 (lysophosphatidylglycerol acyltransferase 1)
- MAP3K12 (mitogen-activated protein kinase kinase kinase 12)
- MCOLN1 (mucolipin TRP cation channel 1)
- NALF2 (NALCN channel auxiliary factor 2)
- NRF1 (nuclear respiratory factor 1)
- PRB1 (proline rich protein BstNI subfamily 1)
- RGS5 (regulator of G protein signaling 5)
- RPL18 (ribosomal protein L18)
- SHB (SH2 domain containing adaptor protein B)
- SOX11 (SRY-box transcription factor 11)
- VAT1 (vesicle amine transport 1)
- ZSCAN18 (zinc finger and SCAN domain containing 18)
- ZSCAN2 (zinc finger and SCAN domain containing 2)
- ZSCAN5A (zinc finger and SCAN domain containing 5A)
- ZSWIM1 (zinc finger SWIM-type containing 1)

Gene set: CPC006 AGS 6H-sb 225002-11.1
